Organism: Homo sapiens
Source: CM4AI KOLF21J CRISPRi Gene Perturbation Atlas, Harmonizome

Up-regulated genes (284):
ABCA13, ACADS, ACSL4, ACVR1, ADAM12, ADAM18, ADAMTS4, ADAP2, ADGRG4, ADH6, ADORA3, AKIRIN2, AMDHD1, AMH, AMN, ANGPTL3, ANKRD22, ANKRD65, ANXA9, AP4E1, AQP1, AQP3, ARHGAP20, ASPSCR1, ATP13A4,
BAAT, BAHCC1, BIRC3, BMP8B, BTNL9, C11orf52, C1orf162, C1orf21, C3AR1, CABP4, CADM1, CALY, CARNS1, CBX2, CBX7, CBY3, CCDC170, CCDC198, CCNA1, CCR7, CCR9, CD200R1, CD274, CD6, CDC37,
CDCP2, CDH15, CEACAM8, CEP295NL, CFAP90, CH25H, CLDN9, CLIP4, COL13A1, COL19A1, COL2A1, COX7A1, COXFA4L3, CPHXL2, CRTAC1, CXXC1, CYP3A43, DCAF4L1, DDX21, DEFB119, DIO1, DLX4, DMRTA2, DNAH8, DNAJB9,
DUSP9, ECHDC2, EMCN, EPO, EPPIN, ERC2, ERICH6B, ESPNL, ESRP2, EVPL, EYA2, FAM209B, FAM25G, FFAR4, FGF18, FIBIN, FREM1, FZD1, GABRB2, GBA3, GBX2, GHRHR, GLYAT, GP1BA, GPD1,
GPR75, GPRC5A, GRM2, GTF2A1L, GTF3C1, GUCY2D, H2BW1, H3C14, HAVCR1, HCRTR2, HEATR9, HELQ, HEY1, HHEX, HIPK4, HLA-DPA1, HLF, HMMR, HTR4, HYPK, IGDCC4, IL18BP, IL1A, ITGAL, ITGAM,
ITGB2, ITGBL1, ITIH2, KCNE4, KCNH3, KCNJ9, KCNK9, KIRREL1, KISS1, KLF7, KLHL1, KLHL6, KLK7, LMOD2, LOC122539214, LRRC31, LRRC71, LRRTM1, MAB21L4, MAEA, MAN1C1, MAP3K11, MAP3K13, MAT1A, MBOAT4,
MECOM, MPP4, MPZ, MROH2B, MSI2, MTNR1A, MXRA5, NCKAP5, NEDD4L, NEFH, NHLRC2, NINJ1, NKTR, NLRC3, NLRC4, NLRP1, NLRP7, NMUR2, NOAZFP, NOS2, NOTCH1, NSF, NUPR1, NUTM2B, NVL,
ODAD1, OPRL1, OR2A12, OR2A14, PAICS, PARD6A, PARP3, PDCD1, PDCL, PET117, PEX11A, PEX3, PGAM2, PITPNB, PLCD4, PLXNA3, PMP2, PNPLA1, POLM, POMC, PPP1R18, PRAC1, PRELID3B, PRMT2IP, PRSS51,
PTGER4, PTK6, PTPRC, PYCARD, R3HDML, RBP4, RGPD4, RHEX, ROM1, RPS19, RUFY4, S100G, SACM1L, SCG2, SCML4, SCRG1, SCYL3, SDR42E2, SEMA3G, SEMA4F, SERPINA12, SERPINF2, SF3A2, SHBG, SIX3,
SLA, SLC12A3, SLC16A8, SLC27A1, SLC28A2, SLC28A3, SLC2A3, SLC6A3, SLC6A4, SMCO2, SMPD1, SMPX, SPATC1, SPATS2L, SPEM1, SPINK14, SRGAP3, SS18L2, STING1, SULT1A2, SYT11, SYT5, TAS2R31, TBC1D28, TEKT5,
TF, TIMM8B, TMIGD2, TMT1B, TNFSF13, TNFSF15, TNIP3, TOX3, TP53I3, TP53TG5, TRAF3IP3, TRAF7, TRAM1L1, TRIM17, TRIM36, TRPM8, TSGA13, TSPAN1, TSPEAR, TTC16, TTF2, TTLL9, UAP1L1, UBE2U, UBL5,
UCP3, UTS2B, VRK1, WDR46, ZC3H7B, ZIC4, ZNF518B, ZNF567, ZNF581

Silenced gene: KCNK1
